CPC004 PC3 6H-BRD-A68930007 (ouabain)-10.0
Homo sapiens, Enrichr library LINCS L1000 Chem Pert

Set type: genes differentially expressed after treatment with a drug or compound
Resource: https://clue.io/

Up-regulated or higher (49):
- GRM5 (glutamate metabotropic receptor 5)
- C11orf71 (chromosome 11 open reading frame 71)
- CAPN10 (calpain 10)
- ATF1 (activating transcription factor 1)
- BCL6 (BCL6 transcription repressor)
- UBQLN2 (ubiquilin 2)
- RAD51C (RAD51 paralog C)
- CCDC59 (coiled-coil domain containing 59)
- CERS4 (ceramide synthase 4)
- CACNG5 (calcium voltage-gated channel auxiliary subunit gamma 5)
- IL17RC (interleukin 17 receptor C)
- BAHCC1 (BAH domain and coiled-coil containing 1)
- TBXA2R (thromboxane A2 receptor)
- RNGTT (RNA guanylyltransferase and 5'-phosphatase)
- AP2S1 (adaptor related protein complex 2 subunit sigma 1)
- PPIL2 (peptidylprolyl isomerase like 2)
- DGKE (diacylglycerol kinase epsilon)
- TLR5 (toll like receptor 5)
- DSG2 (desmoglein 2)
- EID1 (EP300 interacting inhibitor of differentiation 1)
- GGA2 (golgi associated, gamma adaptin ear containing, ARF binding protein 2)
- IL16 (interleukin 16)
- CHMP1B (charged multivesicular body protein 1B)
- AGO2 (argonaute RISC catalytic component 2)
- ADRA1A (adrenoceptor alpha 1A)
- BICD1 (BICD cargo adaptor 1)
- GOLGA1 (golgin A1)
- PHC1 (polyhomeotic homolog 1)
- CLDN7 (claudin 7)
- NOS3 (nitric oxide synthase 3)
- NPTN (neuroplastin)
- ASIC2 (acid sensing ion channel subunit 2)
- ATP1A1 (ATPase Na+/K+ transporting subunit alpha 1)
- PTMA (prothymosin alpha)
- ARHGAP19 (Rho GTPase activating protein 19)
- HNRNPH3 (heterogeneous nuclear ribonucleoprotein H3)
- C6orf62 (chromosome 6 open reading frame 62)
- PRCP (prolylcarboxypeptidase)
- GPR107 (G protein-coupled receptor 107)
- APOE (apolipoprotein E)
- NUSAP1 (nucleolar and spindle associated protein 1)
- TPI1 (triosephosphate isomerase 1)
- BATF (basic leucine zipper ATF-like transcription factor)
- NOS2 (nitric oxide synthase 2)
- SYK (spleen associated tyrosine kinase)
- CHD8 (chromodomain helicase DNA binding protein 8)
- PEX1 (peroxisomal biogenesis factor 1)
- ARHGAP28 (Rho GTPase activating protein 28)
- GLO1 (glyoxalase I)

Down-regulated or lower (41):
- ABCG1 (ATP binding cassette subfamily G member 1)
- ADCK2 (aarF domain containing kinase 2)
- ALOX5AP (arachidonate 5-lipoxygenase activating protein)
- ALX4 (ALX homeobox 4)
- APRT (adenine phosphoribosyltransferase)
- ASPN (asporin)
- ATP5MG (ATP synthase membrane subunit g)
- ATXN7L1 (ataxin 7 like 1)
- BHLHE40 (basic helix-loop-helix family member e40)
- BMP7 (bone morphogenetic protein 7)
- BNC2 (basonuclin zinc finger protein 2)
- CADM4 (cell adhesion molecule 4)
- CAPNS1 (calpain small subunit 1)
- CAPRIN1 (cell cycle associated protein 1)
- CAT (catalase)
- CDKL3 (cyclin dependent kinase like 3)
- CENPC (centromere protein C)
- CEP135 (centrosomal protein 135)
- CERS6 (ceramide synthase 6)
- CLASP2 (cytoplasmic linker associated protein 2)
- CORO2A (coronin 2A)
- DAXX (death domain associated protein)
- DOCK6 (dedicator of cytokinesis 6)
- DPF2 (double PHD fingers 2)
- EML3 (EMAP like 3)
- EVA1B (eva-1 homolog B)
- FADS1 (fatty acid desaturase 1)
- GSDMD (gasdermin D)
- HAND2 (heart and neural crest derivatives expressed 2)
- HBQ1 (hemoglobin subunit theta 1)
- HGFAC (HGF activator)
- HOXD11 (homeobox D11)
- IGFBP6 (insulin like growth factor binding protein 6)
- IL6 (interleukin 6)
- LPGAT1 (lysophosphatidylglycerol acyltransferase 1)
- LYRM1 (LYR motif containing 1)
- NPRL2 (NPR2 like, GATOR1 complex subunit)
- PHGDH (phosphoglycerate dehydrogenase)
- TERF2IP (TERF2 interacting protein)
- TMEM109 (transmembrane protein 109)
- ZNF586 (zinc finger protein 586)
